Gene set: Mecp2 KD mouse GSE47150 sample 361
Species: Mus musculus
Database: Enrichr library Gene Perturbations from GEO
Study: GSE47150
Set type: genes differentially expressed after knockdown, knockout, mutation or overexpression of the named gene
Resource: http://www.ncbi.nlm.nih.gov/geo/

Up-regulated or higher (325):
Aco2, Acot7, Actb, Actg1, Akr1a1, Aldoa, Aldoc, Amph, Anapc5, Ap2m1, Aplp1, Apoe, Atp1b1, Atp5f1a, Atp5f1d, Atp5mc3, Atp5me, Atp5mf, Atp5pb, Atp5pd, Atp5pf, Atp6ap1, Atp6ap2, Atp6v0c, Atp6v0d1,
Atp6v0e2, Atp6v1a, Basp1, BC094435, Bex1, Bex2, Bex3, Bnip3, Bsg, Calm2, Cct5, Cct6a, Cd24a, Cd81, Cfl1, Chchd2, Ckb, Cox4i1, Cox5a, Cox5b, Cox6a1, Cox6b1, Cox6c, Cox7a2, Coxfa4,
Cpe, Crmp1, Cst3, Ctnnb1, D430019H16Rik, Dbi, Dnaja1, Dner, Dpysl2, Dpysl3, Dstn, Dynll1, Dynll2, Eef1a1, Eef1a2, Eef1b2, Eef1g, Eef2, Eid1, Eif3f, Eif4a1, Eif4a2, Eif5a, Elob, Enc1,
Eno1b, Ero1a, Fabp7, Fnbp1l, Fth1, Ftl1, Fxyd6, Gabarap, Gap43, Gm10268, Gm10269, Gm10335, Gm10709, Gm12191, Gm12508, Gm13363, Gm13430, Gm16374, Gm16409, GM19420, GM19558, Gm2710, GM3601, Gm4076, Gm5526,
Gm5805, Gm6402, Gm6788, Gm8225, Gnb2, Gng3, Gpi1, Gpm6a, H2ac23, H3f3b, H3f5, Higd2a, Hmgb1, Hmgn2-ps1, Hnrnpab, Hsbp1, Hsp90aa1, Hsp90ab1, Hspa8, Hspd1, Iqschfp, Kxd1, Laptm4a, Ldha, LOC100044627,
LOC100048552, LOC100503055, LOC100503721, LOC630855, Ly6h, Fez1, Map1lc3a, Marcksl1, Matr3, Mdh2, Mfge8, Mif, Morf4l1, Morf4l1-ps1, Morf4l2, Mpc1, Pfn2, Mt1, Mt2, Mt3, Psap, Myl6, Naca, Nbea, Nckap1,
Ndfip1, Ndrg4, Ndufa1, Ndufa12, Ndufa13, Ndufa3, Ndufa8, Ndufb5, Ndufv3, Nedd8, Nme1, Nme2, Nnat, Nptn, Nr2f1, Nrep, Oaz1, Olfm1, Olig1, Pabpc1, Pcbp1, Pebp1, Pgam1, Pgk1, Pgrmc1,
Pkm, Pomp, Ppia, Ppib, Ppp1ca, Ppp1cc, Ppp2r1a, Prnp, Psma2, Psma4, Psmb4, Psmb6, Psmb7, Ptges3, Ptma, Rab3a, Rack1, Rbbp7, Rheb, Rpl10, Rpl10a, Rpl11, Rpl12, Rpl13, Rpl13a,
Rpl14, Rpl14-ps1, Rpl15, Rpl17-ps10, Rpl17-ps9, Rpl18, Rpl18a, Rpl19, Rpl21, Rpl22, Rpl23, Rpl23a, Rpl24, Rpl26, Rpl28, Rpl3, Rpl31-ps12, Rpl32, Rpl35, Rpl35a, Rpl36al, Rpl36a, Rpl37a, Rpl37rt, Rpl38, Rpl39-ps1,
Rpl4, Rpl41, Rpl6, Rpl7, Rpl7a, Rpl8, Rpl9, Rplp0, Rplp1, Rplp2, Rps10, Rps11, Rps14, Rps15, Rps15a, Rps16-ps2, Rps17, Rps18-ps6, Rps2, Rps20, Rps21, Rps23, Rps24, Rps25, Rps26,
Rps27a, Rps27rt, Rps28, Rps29, Rps3, Rps3a1, Rps4x, Rps5, Rps6-ps4, Rps7, Rps8, Rpsa, Rtn1, Rtn3, Sdhb, Selenow, Serinc1, Serpine2, Sh3bgrl3, Slc25a4, Smim48, Snap25, Snap47, Snca, Snhg6,
Snrpe, Snx17, Snx3, Acat2, Sparcl1, Sqle, Srsf5, Stmn1, Stmn2, Stmn3, Stmn4, Sybu, Tbcb, Tcp1, Tecr, Tkt, Tma7, Tmsb10, Tmsb4x, Tpi1, Tsc22d1, Tspan13, Tspan3, Tspyl4, Tuba1a,
Tuba1b, Tubb2a, Tubb2a-ps2, Tubb2b, Tubb3, Tubb5, Ubb-ps, Ubc, Uchl1, Uqcrb, Uqcrc1, Uqcrh, Vcp, Vdac1, Vdac2, Vdac3, Vti1b, Wasf1, Ybx1, Ywhab, Ywhae, Ywhah, Ywhaq, Zbtb18

Down-regulated or lower (275):
Snrpd2, Nmur2, 4930552P12Rik, Prelid3a, Bzw2, Cdh1, Cmas, Aurkaip1, Ypel5, Spg21, Hes1, 2210016L21Rik, Hmgb1l, Fau, Dad1, Mfap5, Sp2, Hey1, Glmp, Tspyl5, Pxdn, Coro2b, Zfp74, Txk, Hdac4,
Dcp2, Garin2, Tent5c, Lrrc19, Flcn, Nop2, Fmo1, Tmem175, Wdr38, Zfp688, Ctbp1, Bloc1s1, Nucb1, Klk1, Bnip3l, Gpr61, Krt1, Zc3h12a, Sgtb, Tnp1, Ube2a, Commd4, Zfp217, Mex3c, Cdsn,
Eno1, Dppa5a, Tmem147, Ang2, Aars2, Emg1, Fabp5, Defa5, Pheta1, Ccnd3, Dnajc7, Ulbp1, Hmga1b, Zfp750, Csk, Tekt4, Sav1, Maea, Asb6, Cops8, BC055324, Vps26a, LOC100504120, Sh2d3c, Lyz1,
Col6a1, Wdr36, Bhmt, Ndufa2, Prss35, Slc30a7, Faap24, Ticam1, Brinp1, Serpinf1, Ears2, Gchfr, Git1, Pitpna, Rev1, Itgb1bp1, Nr1h2, Csprs, C1rb, Ap1b1, Pex11a, Prps1l3, Blvrb, Tdrg1, Smim7,
1110038F14Rik, Rnase1, Gm1965, Atcay, Rab11fip5, Xkr5, Sh3pxd2b, Rgs4, Iffo1, Kif2c, Fkbp8, Ntan1, Thap11, Eml3, Oaf, Fah, Tinf2, Ferry3, Sf3b4, Fkbp10, Hey2, Mrpl37, Sft2d3, Sec13, Serping1,
Cyp2d26, Olfml1, Olfml2a, Ebp, Clu, Rangrf, Ncapd2, Ndufb3, Oca2, Etv5, Pdia4, Tlcd1, Bbs5, Otud1, Gga2, Fam149a, Snrpd1, Ptp4a1, Polg2, Hdac7, LOC664787, Ift70b, Zc3h18, Mrpl24, Lrif1,
Tmem14c, Hba-x, Tpst2, Nifk, Dhx35, Mtmr12, Galt, Smarcal1, Cenpi, Sh3bp1, Leng8, Vcpkmt, Hdac1, Tpsg1, Tbc1d10c, Rhox13, Adat3, Lrrc74b, Gstt3, Grhl1, Npdc1, Zbed6, Defa-rs10, Nfe2l1, Nsmce4a,
Srpk1, Sec23b, Cela1, Ctrb1, Cse1l, Efl1, Wrap53, Cyp2e1, Mars1, Carlr, Dusp6, Bgn, Idh3b, Armcx2, Reg3b, Pvalb, Rps6, Allc, Pex13, Inpp5a, Nbeal2, E2f2, Ctif, Mael, Lamp1,
Sumo2, Amy2a4, Rai2, Gamt, Ercc5, Rnaseh2c, Coq2, Sdc1, Hps4, Ddx42, Gpc1, Chn2, Pon1, Map7d1, Slc9d1, Rpl7l1, Vamp8, Cela3b, Ahcy, Slc25a15, Jpt2, Pls3, Spanxn4, Atf4, Rasa3,
Ugt2b37, Mapkapk3, Slc6a8, Myl12a, Hspb9, Aars1, St6galnac2, Slc4a2, Sirt2, Mgst1, Sema4a, Cyp4a10, Fmc1, Matn2, Oxct2a, Tuft1, Tnfrsf18, Ier5, Aldh3a2, Entpd2, Rgcc, Bambi-ps1, Slc44a2, Gm14226, Emc4,
Kera, Cnot8, Tmem184b, Ubqln3, Copg1, Sftpb, Capn2, Mcpt4, Tnfaip1, Abi3, Mex3b, Mgat4b, Ifi30, Rdm1, 4930442G15Rik, Oas1h, Ms4a1, Myoz1, Bach2, Cyp4a14, Lim2, Ntsr1, Wdhd1, Robo4, Popdc3
